Organism: Mus musculus
Source: Enrichr library Gene Perturbations from GEO
Set type: genes differentially expressed after knockdown, knockout, mutation or overexpression of the named gene
Resource: http://www.ncbi.nlm.nih.gov/geo/

Up-regulated or higher (390):
A2m, Ache, Adamts13, Adamts17, Adamtsl5, Adgrg1, Adgrg5, Adm, Adm2, Adora2a, Afp, Agrp, Aldh1l2, Aldoc, Alox12, Aloxe3, Ambp, AMY2A, Ankrd2, Ankrd37, Anxa2, Anxa4, Apln, Aplp1, Apoa1,
Apoa2, Ar, Ascl2, Asns, Atf3, Atp2b2, B4galnt2, Bcl6, Bean1, Bhlhe40, Bicdl1, Bnip3, Btk, C15ORF26, C17ORF58, C1ORF194, C2, C3, C4ORF29, C4ORF47, Ca12, Ca9, Cass4, Ccdc81, Ccn2,
Ccng2, Cd226, Cebpb, Cfb, Cftr, Ch25h, Chac1, Chd5, Chrdl2, Clec1b, Clec9a, Clstn2, Cmklr2, Cnnm1, Col6a1, Cox4i2, Coxfa4l2, Cpeb1, Crim1, Crtam, Cst7, Ctse, Cxcl5, Cyb5r2, Cyp11a1,
Cyp26a1, Cyp26b1, Cyp26c1, Cyp2s1, Cyp4b1, Dbp, Ddit3, Ddit4, Degs2, Dennd2c, Dkk2, Dkk4, Dpp6, Egln3, Egr1, Egr2, Egr4, Eno2, Epm2a, Epo, Ero1a, Esm1, Espn, F13a1, F2,
F2rl2, F2rl3, F5, Fam163b, Fam169a, Fbxo41, Fcer1g, Fermt3, Fgb, Fgf12, Fn3k, Fos, Fosl2, Foxa3, Frmd3, Frmpd4, Fst, Fstl3, Fut1, Fyb1, Gabra2, Gad1, Galnt12, Garin1a, Gata1,
Gcm1, Gdf15, Gfi1b, Gipr, Gls2, Gp1ba, Gp1bb, Gp5, Gp6, Gp9, Gpr146, Gpr160, Grap2, Grik3, Grin1, Guca1a, Guca2b, Gys1, GZMH, Habp2, Hbegf, Hcst, Hexb, HIST1H2BD, Hk2,
Hmx2, Hmx3, Hnf4a, Hoxb8, Hoxc10, Hoxd1, Hoxd8, Hs3st4, Htr7, Ier3, Igfbp2, Igfbp3, Il10ra, Il20ra, Il4, Il4i1, Irag2, Irx6, Isg15, Islr2, Itga2b, Itgb3, Itih2, Kbtbd11, Kcna1,
Kcnb1, Kcne3, Kcnj4, Kcnk10, Kctd16, Kdm3a, KIAA1804, Kif12, Kif9, Kit, Kng1, Krt19, Lamb3, Lancl3, Laptm5, Lat, Ldhd, Lgals3, Lilrb4a, Lims2, Lingo3, LOC101928761, Lonrf3, Lox, Loxl2,
Lrfn2, Lrp2, Lrrc23, Lrrc24, Lrrc4c, Lrtm2, Lsamp, Ltb, Ly6g6f, Maff, Matk, Mctp1, Mdga2, Mef2b, Mfsd2b, Mlph, Mmrn1, Mrgprg, Mst1, mt-Nd6, Muc13, Myct1, Myom2, Nags, Ncf4,
Ndrg1, Ndrg2, Nectin4, Nefh, Neil2, Nell1, Nhlrc3, Npas1, Npy, Nrip3, Nrn1, Nupr1, Onecut1, OR2G6, OR2T4, Otud7a, Otx2, P2ry1, P4ha1, P4ha2, Pard3b, Pax4, Pcsk4, Pdgfb, Pdia2,
Pdk1, Pf4, Pfkfb3, Phf3, Phyhd1, Pik3ip1, Pitx1, Pla2g10, Plek, Plekha2, Plg, Plod2, Rbp4, Ppil6, Ppp1r3c, Prap1, Prdm9, Prelid2, Prkab2, Prkcq, Rax, Prok1, Prrg4, Prss35, Prune2,
Ptgs2, Ptprn, Pycr1, Pygl, Rab27b, Rab39a, Rad9b, Rarres2, Rasgef1a, Rasgrf1, Renbp, Rgs11, Rgs18, Rnf207, Rnf208, Rora, Rorc, Rpp25, Rspo4, Runx1, Runx3, S100a1, S100a6, S100g, Samsn1,
Scel, Scg2, Sdc4, Selenbp1, Sema3e, Sema4g, Sema6b, Sla, Serpine1, Serpinf2, Sesn2, Sfmbt2, Spp1, Shisa3, Slamf9, Slc14a1, Slc16a6, Slc16a7, Slc16a9, Slc1a2, Slc2a3, Slc35d3, Slc37a2, Slc38a3, Slc39a5,
Slc41a2, Slc44a4, Slc6a12, Slc6a3, Slc7a3, Slco2a1, Slpi, Sncb, Sod3, Sost, Sox7, Spp2, Sprr1a, St3gal1, St8sia3, Stc1, Stc2, Stmn4, Stx11, Sult6b1, Syngr1, T, Tac1, Tac2, Tbc1d30,
Tbr1, Tbxas1, Tet2, Thbs1, Tinagl1, Tmem145, Tmem213, Tmem217, Tmem221, Tmem229a, Tmem40, Tmem45a, Tmprss13, Tmt1a, Tnfaip3, Trem2, Treml1, Trib3, Trpc1, Trpc6, Trpm5, Ttyh1, Tubb1, Uap1l1, UGT2B10,
Upp1, Vav1, Vegfa, Vgf, Vldlr, Vsig8, Vwa1, Vwf, Was, Wif1, Wt1, Zc3h6, Zfr2, Zic2, ZNF395

Down-regulated or lower (210):
Ihh, Cytl1, Tmem25, Scml4, Timm22, Pik3r3, Trappc2, CCL21, Acyp2, Insc, Nup210l, mt-Atp8, Oprk1, Rnf212, Fzd9, Krt5, Ndufaf2, Nhlh2, Crhbp, Efhd1, SLFN12L, Tra2b, Il13ra1, Gpr143, Tspan8,
Nostrin, Heyl, Srrm4, Pcp4, Msc, Pcdhac2, Gsg1, Ascl4, Pkp1, Sycp2l, Neurog2, Vgll2, Insm1, Cav3, Ccne1, Dnajc5b, Atp13a4, Hnmt, Ccl17, Ap3b2, Cd300e, Btbd17, Optc, Krt36, Rab20,
Dhrs7c, Mgp, Dio2, Tgm5, Hspb3, C10ORF107, Cib3, Ropn1, Tlx2, Pou2af3, Slc25a43, Hjv, Plb1, Tafa1, Fitm1, C9ORF64, Nkx1-2, mt-Nd4, Tlcd4, Ppp5c, Hsd11b2, Tm4sf1, Tmprss5, Acsl6, Calhm2,
Mucl3, Rab19, Ppp1r36, Gpr37, Slc1a1, Arg2, C5ORF49, Lhx8, Chit1, Scn4b, Slc7a14, Rec8, Tmprss6, Gdf2, Neurog1, Rfx6, Tmem232, Rnd2, Gprin3, Ido2, CCL13, Slc25a35, Ltk, P2ry14, Dhrs4,
Saa1, Mylpf, Chchd2, Ckmt2, Tagln3, Aars1, B3galt1, mt-Nd3, Csnk2a2, Magee2, Gpr22, Riiad1, Itih4, Cdh24, Unc45b, Pih1d2, Pnliprp1, Tril, Neto2, Iqcf5, Avp, mt-Co3, Pappa2, Pik3c2g, Mfsd2a,
Baalc, Phactr3, Slc22a1, Cd5, Mov10l1, Tal2, C17ORF74, mt-Nd4l, Ppcdc, Fgf7, Ugt8a, Sds, Crygn, Kcnmb2, Foxf2, mt-Cytb, Fkbp11, Mab21l1, Hs3st2, Slitrk6, Otor, Thy1, Lrrc55, C9ORF152, Togaram2,
Lamc3, Bcl2l14, Prss16, Neurod1, Odf4, Jakmip2, mt-Atp6, Mmp25, Acvr1c, Myot, Apoc4, Myb, Spaca1, Gabrb3, Nkx6-1, Gpr84, Lactb, Agbl4, Wnt2b, C2cd4b, Npm3, Cxcl13, Dcun1d4, Arpp21, mt-Nd5,
Rps27a, Akr1b10, Neurog3, Upk3a, Slc9a9, Fgl2, Il17b, Gbx1, Ndp, Capn3, Crybb2, Elfn2, Msrb2, Snx7, Fam162b, Nlrp12, Dmrt2, Rspo2, Scd1, Dpysl4, Kctd12, Fkbp6, Ripply3, Lrtm1, Fez1,
Arid3b, Shh, Rspo3, mt-Nd1, Aox1, Olig3, Jaml, Mat1a, Dbh, Fam43b

Set: Arid3b KO mouse GSE62069 sample 2591
Study: GSE62069
